santonin-3795
Homo sapiens, Harmonizome dataset CMAP Signatures of Differentially Expressed Genes for Small Molecules

Set type: small molecule perturbation
Association: gene-small molecule associations by differential expression of gene following small molecule perturbation
Measurement: gene expression by microarray

Increased expression (100):
- AJAP1 (adherens junctions associated protein 1)
- FCGR2C (Fc gamma receptor IIc (gene/pseudogene))
- SERHL2 (serine hydrolase like 2)
- POU2F2 (POU class 2 homeobox 2)
- TUBA3C (tubulin alpha 3c)
- ACO2 (aconitase 2)
- SAA3P (serum amyloid A3, pseudogene)
- MST1 (macrophage stimulating 1)
- RFPL2 (ret finger protein like 2)
- MAN1C1 (mannosidase alpha class 1C member 1)
- ARID4B (AT-rich interaction domain 4B)
- LOC100131532 (uncharacterized LOC100131532)
- LOXL2 (lysyl oxidase like 2)
- SKIL (SKI like proto-oncogene)
- CSF1 (colony stimulating factor 1)
- ABCG2 (ATP binding cassette subfamily G member 2 (JR blood group))
- ROR2 (ROR family WNT receptor 2)
- DEFA4 (defensin alpha 4)
- MUC5B (mucin 5B, oligomeric mucus/gel-forming)
- ADAMTS9 (ADAM metallopeptidase with thrombospondin type 1 motif 9)
- L3MBTL1 (L3MBTL histone methyl-lysine binding protein 1)
- MICOS10P1 (MICOS10 pseudogene 1)
- TTC12 (tetratricopeptide repeat domain 12)
- CEACAM7 (CEA cell adhesion molecule 7)
- SLCO2A1 (solute carrier organic anion transporter family member 2A1)
- FZD10 (frizzled class receptor 10)
- LOXL3 (lysyl oxidase like 3)
- PIP (prolactin induced protein)
- PRDM10 (PR/SET domain 10)
- PKD1L1-AS1 (PKD1L1 antisense RNA 1)
- SEMA4A (semaphorin 4A)
- ABI2 (abl interactor 2)
- PROX1 (prospero homeobox 1)
- NHERF2 (NHERF family PDZ scaffold protein 2)
- GUCA1A (guanylate cyclase activator 1A)
- ALPP (alkaline phosphatase, placental)
- TLR1 (toll like receptor 1)
- ADRB3 (adrenoceptor beta 3)
- BAAT (bile acid-CoA:amino acid N-acyltransferase)
- ALOXE3 (arachidonate epidermal lipoxygenase 3)
- ENTREP1 (endosomal transmembrane epsin interactor 1)
- SFTPB (surfactant protein B)
- MBD2 (methyl-CpG binding domain protein 2)
- GPLD1 (glycosylphosphatidylinositol specific phospholipase D1)
- CDH4 (cadherin 4)
- DIO2 (iodothyronine deiodinase 2)
- RBFOX1 (RNA binding fox-1 homolog 1)
- PSCA (prostate stem cell antigen)
- GLRA1 (glycine receptor alpha 1)
- TAF1 (TATA-box binding protein associated factor 1)
- PDHA2 (pyruvate dehydrogenase E1 subunit alpha 2)
- SPTBN1 (spectrin beta, non-erythrocytic 1)
- BMP2 (bone morphogenetic protein 2)
- GRM7 (glutamate metabotropic receptor 7)
- MEGF6 (multiple EGF like domains 6)
- PAX2 (paired box 2)
- OPRM1 (opioid receptor mu 1)
- CALCB (calcitonin related polypeptide beta)
- CHAD (chondroadherin)
- CALB2 (calbindin 2)
- P2RY4 (pyrimidinergic receptor P2Y4)
- DTNB (dystrobrevin beta)
- PDLIM5 (PDZ and LIM domain 5)
- IGL (immunoglobulin lambda locus)
- MMP11 (matrix metallopeptidase 11)
- LINC00260 (long independently transcribed non-coding RNA 260)
- TNNT3 (troponin T3, fast skeletal type)
- CASS4 (Cas scaffold protein family member 4)
- ABCC3 (ATP binding cassette subfamily C member 3)
- PIGR (polymeric immunoglobulin receptor)
- RUNX1 (RUNX family transcription factor 1)
- TDRD12 (tudor domain containing 12)
- ACE2 (angiotensin converting enzyme 2)
- RPS4Y1 (ribosomal protein S4 Y-linked 1)
- CFP (complement factor properdin)
- C11orf16 (chromosome 11 open reading frame 16)
- PPBP (pro-platelet basic protein)
- CSHL1 (chorionic somatomammotropin hormone like 1)
- C19orf73 (chromosome 19 open reading frame 73)
- BTN2A3P (butyrophilin subfamily 2 member A3, pseudogene)
- ITGA7 (integrin subunit alpha 7)
- GNB3 (G protein subunit beta 3)
- CFAP74 (cilia and flagella associated protein 74)
- NCF4 (neutrophil cytosolic factor 4)
- MIER2 (MIER family member 2)
- PAGE1 (PAGE family member 1)
- NUP188 (nucleoporin 188)
- LRRN3 (leucine rich repeat neuronal 3)
- NUP54 (nucleoporin 54)
- RPL3L (ribosomal protein L3 like)
- SLC34A2 (solute carrier family 34 member 2)
- CEACAM3 (CEA cell adhesion molecule 3)
- TLR5 (toll like receptor 5)
- SLC12A4 (solute carrier family 12 member 4)
- TOX (thymocyte selection associated high mobility group box)
- CCDC121 (coiled-coil domain containing 121)
- RRAGD (Ras related GTP binding D)
- TP53I11 (tumor protein p53 inducible protein 11)
- RPS3A (ribosomal protein S3A)
- GRIA3 (glutamate ionotropic receptor AMPA type subunit 3)

Decreased expression (97):
ADAM15, ADAMTS5, AKTIP, ALKBH4, ANXA10, ARSB, BBC3, BCAS4, C14orf93, C1orf105, CCDC85C, CCNK, CDKL3, CLCN6, CLSTN3, CNNM4, COBL, COPZ2, CPLANE1, CWF19L1, DBNDD1, EDIL3, EML4, EPPK1, EREG,
ERN2, FBRS, FGF13, FGL1, FKRP, FRS2, GAS2, GDAP1, GDPD3, GK3, GLS2, GNA13, GPR19, GPR39, H1-4, IFIT2, IFT54, IPO8, IRF2BP1, KDM8, KIAA0319L, KLF13, LAMC3, LIPG, LMAN1,
LRRK1, LYPD3, MAP3K2, MBTPS2, MRPL44, MXD3, NFKBIL1, NID2, PACC1, PADI1, PARD6A, PDPR, PGPEP1, PHF14, PLA2G4A, PLEKHB1, PRB3, PSAT1, PSENEN, R3HCC1L, RAB36, REEP1, RHPN1-AS1, S1PR1, SAYSD1,
SERPINB2, SKI, SULT2B1, TCEAL2, TEDC2, TFCP2L1, TLR2, TM7SF2, TRAPPC14, TRIM45, VGLL3, WNT10B, XDH, ZBTB33, ZNF37BP, ZNF415, ZNF428, ZNF573, ZNF671, ZNF711, ZNF747, ZNF76
